Gene set: GABARAP
Species: Homo sapiens
Database: Harmonizome dataset CM4AI KOLF21J CRISPRi Gene Perturbation Atlas
Description: GABA(A) receptor-associated protein. Gamma-aminobutyric acid A receptors [GABA(A) receptors] are ligand-gated chloride channels that mediate inhibitory neurotransmission. This gene encodes GABA(A) receptor-associated protein, which is highly positively charged in its N-terminus and shares sequence similarity with light chain-3 of microtubule-associated proteins 1A and 1B. This protein clusters neurotransmitter receptors by mediating interaction with the cytoskeleton. [provided by RefSeq, Jul 2008] (NCBI Entrez Gene Database, 11337)
Set type: gene perturbation
Association: gene-gene perturbation associations by differential expression of gene A following perturbation of gene B
Measurement: gene expression by RNA-seq

Increased expression (218):
RGPD4 NTN5 PHF24 C19orf38 ASB4 SNX2 CACNA2D4 LRRC31 NKPD1 WFDC1 KCNK15 IRF4 AZGP1 LOC114841035 LOC107985101 SSUH2 COX7A1 NWD2 DUSP29 C6orf52 GABBR2 TNFRSF13B GPR162 LRRTM2 CARD18
ZNF467 GLUD2 ZFP57 IGFL3 AKR7L AKAP14 IL22RA1 BTN1A1 FBXL8 SH2D6 TRPV3 AVP KCNE2 TTPA CRIP1 SPINK13 HLA-DRB5 FAM216B BRINP3 SLC5A11 KCNMB1 LRRC55 PAX6 TAOK3 ASPA
C6orf58 ASB10 SCNN1G C19orf67 CORO6 SOX1 LOC124905976 DERPC SLC7A13 SPATS1 ALX3 PDF CYP2C9 WDR64 IFITM5 DOK7 CCN3 TMEM271 CIMAP2 DDX59-AS1 ANKRD42-DT CSP2 CIMAP1D LOC124902694 CIBAR2
SPACDR RNF227 RAB36 ABCA8 GATA5 CYP3A4 LIX1 C3orf80 AGT LTBP2 RAB44 SPDYE6 USH1G CFHR3 TLR5 MIA DLK2 COX8C SAMD15 PGLYRP2 SBSN MS4A13 CCR8 MYOC SLC9A3
SLC6A18 TECRL LRPAP1 CT55 CERS3 AMIGO1 CSTA TRAPPC12 CAMK2A C10orf71 FAM177B ERICH6 PCDHGB2 PSPC1 OR13A1 FOSB PAG1 NBPF8 KRT17 DOC2B LHFPL3 BMX MAB21L2 COX6A2 DAPL1
PHOX2A FSD1L CCNI2 ADAP1 FAIM2 GJB6 CNR2 FKBP1C NT5C1B SCNN1D TMEM139 P2RY13 ISL1 TEKT2 CYP26B1 KLK15 KLK12 PTPN20 VSTM1 LRRC24 AOC3 TAS2R46 SSX1 TNFSF4 BANF1
AIPL1 CLNK TMEM88 DDX53 NR2F2 PSD2 APOA1 SPINT4 SNX11 LPA CSNK2A3 POU5F1 ADAM20 POTEF TSHZ1 CHAD CD8A CPLX3 UBE2NL SPX GALNT5 TMEM45B FOXP3 CAMK1 NAGS
RNF212 ZNG1E SLC6A15 ARID5A ELK1 CRYGN EMC7 PCM1 BRD8 MAGED1 SERPINE1 ANO3 CATSPERT CACNG4 HECA RAB6A MTHFS CFAP97 PPP1R16B POPDC3 SACK1H ZNF513 LSM6 ETFA HGH1
NFE2L3 TADA1 KCNH8 FAM91A1 ZNF768 KATNB1 PRKD1 COL26A1 SEMA6C BCL2L14 ACSS3 GCSH WTIP GNB1 TMEM231 PAK1 MAN2A1 TBC1D15

Decreased expression (93):
- LRRTM1 (leucine rich repeat transmembrane neuronal 1)
- CEP19 (centrosomal protein 19)
- IGFBP3 (insulin like growth factor binding protein 3)
- DXO (decapping exoribonuclease)
- PRCD (photoreceptor disc component)
- DGAT2 (diacylglycerol O-acyltransferase 2)
- MYORG (myogenesis regulating glycosidase)
- LIN37 (lin-37 DREAM MuvB core complex component)
- ASB12 (ankyrin repeat and SOCS box containing 12)
- MITF (melanocyte inducing transcription factor)
- RGPD6 (RANBP2 like and GRIP domain containing 6)
- OLIG1 (oligodendrocyte transcription factor 1)
- GABARAP (GABA type A receptor-associated protein)
- LEP (leptin)
- GRM2 (glutamate metabotropic receptor 2)
- SPACA9 (sperm acrosome associated 9)
- ZNF492 (zinc finger protein 492)
- SLC6A1 (solute carrier family 6 member 1)
- MUSTN1 (musculoskeletal, embryonic nuclear protein 1)
- HSH2D (hematopoietic SH2 domain containing)
- OR10AG1 (olfactory receptor family 10 subfamily AG member 1)
- C3 (complement C3)
- ESR2 (estrogen receptor 2)
- TLR2 (toll like receptor 2)
- HAPLN2 (hyaluronan and proteoglycan link protein 2)
- FOSL2 (FOS like 2, AP-1 transcription factor subunit)
- POMC (proopiomelanocortin)
- PCDHA1 (protocadherin alpha 1)
- MICAL2 (microtubule associated monooxygenase, calponin and LIM domain containing 2)
- ERAS (ES cell expressed Ras)
- MAP3K6 (mitogen-activated protein kinase kinase kinase 6)
- WBP2NL (WBP2 N-terminal like)
- GFI1B (growth factor independent 1B transcriptional repressor)
- SV2C (synaptic vesicle glycoprotein 2C)
- CXCR5 (C-X-C motif chemokine receptor 5)
- PCDHGA5 (protocadherin gamma subfamily A, 5)
- P2RX1 (purinergic receptor P2X 1)
- IGF1 (insulin like growth factor 1)
- PTPN23 (protein tyrosine phosphatase non-receptor type 23)
- HERC6 (HECT and RLD domain containing E3 ubiquitin protein ligase family member 6)
- SPATA32 (spermatogenesis associated 32)
- CYP19A1 (cytochrome P450 family 19 subfamily A member 1)
- FCHSD2 (FCH and double SH3 domains 2)
- CHST4 (carbohydrate sulfotransferase 4)
- OR52N2 (olfactory receptor family 52 subfamily N member 2)
- CYP2B6 (cytochrome P450 family 2 subfamily B member 6)
- NICN1 (nicolin 1, tubulin polyglutamylase complex subunit)
- LIF (LIF interleukin 6 family cytokine)
- CCDC22 (CCC complex scaffolding subunit CCDC22)
- ARHGAP24 (Rho GTPase activating protein 24)
- ATP6V1C1 (ATPase H+ transporting V1 subunit C1)
- CDC50B (cell division cycle 50 P4-ATPase accessory subunit B)
- TTC31 (tetratricopeptide repeat domain 31)
- PRKG1 (protein kinase cGMP-dependent 1)
- NR4A2 (nuclear receptor subfamily 4 group A member 2)
- CUL5 (cullin 5)
- ZNF69 (zinc finger protein 69)
- ANKRD50 (ankyrin repeat domain 50)
- FIBCD1 (fibrinogen C domain containing 1)
- ANKRD30BL (ankyrin repeat domain 30B like)
- ODAD4 (outer dynein arm docking complex subunit 4)
- ARAP2 (ArfGAP with RhoGAP domain, ankyrin repeat and PH domain 2)
- TNFSF12 (TNF superfamily member 12)
- TMEM258 (transmembrane protein 258)
- PLAAT3 (phospholipase A and acyltransferase 3)
- DNAAF2 (dynein axonemal assembly factor 2)
- PMP22 (peripheral myelin protein 22)
- SCMH1 (Scm polycomb group protein homolog 1)
- PHYKPL (5-phosphohydroxy-L-lysine phospho-lyase)
- C1R (complement C1r)
- MARS2 (methionyl-tRNA synthetase 2, mitochondrial)
- PHACTR4 (phosphatase and actin regulator 4)
- ITPR1 (inositol 1,4,5-trisphosphate receptor type 1)
- PDS5B (PDS5 cohesin associated factor B)
- RAB3B (RAB3B, member RAS oncogene family)
- MYL5 (myosin light chain 5)
- FOXJ2 (forkhead box J2)
- FAM168B (family with sequence similarity 168 member B)
- PNPT1 (polyribonucleotide nucleotidyltransferase 1)
- XYLT1 (xylosyltransferase 1)
- ZNF484 (zinc finger protein 484)
- ETV4 (ETS variant transcription factor 4)
- MARCKS (myristoylated alanine rich protein kinase C substrate)
- FOXRED1 (FAD dependent oxidoreductase domain containing 1)
- TSPAN7 (tetraspanin 7)
- HMGXB3 (HMG-box containing 3)
- REXO4 (RNA exonuclease 4)
- MANBA (mannosidase beta)
- RAD51B (RAD51 paralog B)
- MTCL1 (microtubule crosslinking factor 1)
- MAK (male germ cell associated kinase)
- H1-2 (H1.2 linker histone, cluster member)
- GIN1 (gypsy retrotransposon integrase 1)
